Gene set: Prednisone-68 mg/kg in CMC-Rat-Heart-5d
Species: Rattus norvegicus
Database: Enrichr library DrugMatrix
Set type: genes differentially expressed in rat or human cells and tissues after a compound
Resource: https://ntp.niehs.nih.gov/drugmatrix/

Up-regulated or higher (303):
Abhd14a, Abra, Acadm, Acadvl, Acat1, Acot13, Acot9, Acox1, Acsl1, Actn2, Adi1, Adprhl1, Alas1, Aldh6a1, Alkbh3, Anxa1, Aopep, Apoo, Aqp7, Arid2, Arl6ip5, Arl8b, Atf3, Atp1b1, Atp5f1c,
Atp5f1d, Atp5mf, Atp5pb, Atp5po, Bag1, Bag3, Bfar, Bhlhe41, Bola3, Bpnt1, Bri3, Bsg, Btg2, Bzw1, Cav3, Ccl2, Ccn2, Ccng1, Cct2, Cd63, Chchd3, Chpt1, Ciao2a, Cidea, Clic5,
Cmbl, Coa5, Cops9, Coq3, Cox14, Cox5a, Cox6a2, Cox7a2l, Cox7b, Cox8b, Cpt1b, Cpt2, Cs, Csrp3, Ctnnal1, Ctsd, Cxcl1, Cyb5b, Dcxr, Ddit4l, Decr1, Depp1, Dhrs7c, Dlat, Dnajb9,
Dnajc15, Dnpep, Dohh, Dot1l, Dsp, Dus1l, Dync1li2, Eef1b2, Egln3, Egr1, Ehd4, Eif2s2, Eif4a1, Eif5, Emc2, Entrep1, Etfb, Fahd2a, Fam162a, Fam76a, Fgl2, Fh, Fhl1, Fkbp1a, Fmc1,
Gatad2b, Gbe1, Gclm, Gdi2, Gfpt2, Grpel1, Gspt1, Habp4, Hadh, Hadhb, Hbs1l, Hccs, Hddc3, Herpud1, Hfe, Higd1a, Higd2a, Hikeshi, Hipk1, Hmox1, Hspa4, Hspb7, Hspb8, Idh3a, Idh3g,
Irf7, Itgb1, Ivns1abp, Junb, Kars1, Kgd4, Klf9, Lamp1, Ldaf1, Lgals1, Lmcd1, Lmod2, LOC100910558, Lrpprc, Luc7l2, Lyz2, Mag, Manf, Map3k12, Mcee, Mdh1, Mdh2, Med21, Mfn1, Mif,
Mmp14, Mpc1, Mrpl3, Mrpl30, Mrpl32, Mrpl41, Mrpl42, Mrps11, Mrps14, Mrps18b, Mrps23, Mrps28, Mrps9, Mtch2, Mtx2, Mybpc3, Myl3, Mylk3, Ndufa10l1, Ndufb11, Ndufb5, Ndufb8, Ndufs2, Ndufs6, Ndufs7,
Ndufv2, Nexn, Nfe2l1, Ngdn, Nisch, Nnt, Npm1, Nr1d2, Nudt4, Obscn, P2rx5, P4hb, Park7, Pcbp1, Pcca, Pdcd6, Pde4dip, Pdia3, Pdk1, Pdk2, Pdk4, Pdlim3, Pdp1, Penk, Per1,
Pfdn1, Pgm2, Phb2, Phlda1, Plaat3, Plec, Plekhb2, Plpp7, Pnpla2, Pole4, Ppargc1a, Ppm1a, Ppp1ca, Ppp1cb, Ppp1r14c, Prdx1, Prdx2, Prkar1a, Psmc4, Psmd11, Psmd3, Ptgds, Ptgr2, Ptpn11, Pxmp2,
Rab21, Rab5if, Ran, Rangrf, Rapgef5, Rbis, Rd3l, Rnf10, Rpl10, Rpl32, Rpl35a, Rps10, Rps17, Rps20, Rpsa, Samm50, Sar1b, Sccpdh, Schip1, Scp2, Sdhb, Serf2, Sertad1, Sgcb, Sirt5,
Slc16a1, Slc25a20, Slc25a3, Slc25a36, Slc2a4, Slc35f5, Slc38a2, Slc4a1ap, Snrnp200, Spag9, Spink8, Spry1, Srsf5, Ssr3, St3gal5, Suclg1, Swi5, Tbca, Tceal8, Tceal9, Tfrc, Timm10, Timm23, Timm44, Timm8a1,
Tmem126a, Tmem14c, Tmod1, Tnfrsf12a, Tnni3, Tpt1, Trak1, Trib1, Trim63, Trir, Tspan12, Txlnb, Uba3, Ucp2, Upp1, Uqcc2, Uqcrc2, Uqcrh, Uso1, Usp2, Vdac2, Vps29, Wdr77, Wdr83os, Xirp1,
Ywhah, Zfp36, Zfp36l2

Down-regulated or lower (297):
Hopx, Sparcl1, Sdcbp, Ppp2cb, Dcph1, Col5a3, Cavin2, Septin4, Txnip, Acaa2, Ndufa3, Cycs, Kmt5a, Mims1, Mxd4, Rpl23, Inha, Sorbs1, Poglut3, Akr1a1, Ccdc141, Faap24, Scn7a, Ap1s2, Ndufaf3,
Cd74, G0s2, Chst10, Amfr, Rtl8a, Zfp36l1, Hprt1, Ccnd2, Ndufaf8, Mfn2, Col4a5, Pklr, Adam15, Dusp7, Rnpep, Tacr1, Ldhb, Calm3, Paqr6, Tcf4, Gpc1, Fos, Btf3, Sltm, Cpd,
Ube2b, Jtb, Pgam1, Snrnp27, Cnppd1, Tgm2, Ahdc1, Banf1, Micos10, Dcn, Hspa5, Churc1, Cbx6, Id3, Sec11a, Sparc, Psme1, Fbln5, Stmn1, Maf1, Ndufa5, Cyb5a, Tmed9, Nme2, RT1-Da,
Eif2b4, Clic2, Hmga2, Cav1, Nid2, Macroh2a1, Prc1, Furin, Klf4, Ltbp4, Psmb7, Vegfb, Scn4a, Eln, Golga7, Tppp3, Tmem38a, Pecr, Csde1, Pcolce, Baat, Tprg1l, Dhrs11, Plpp3, Fam111a,
Nrep, Ldha, Psmb3, Rtn1, Abi3bp, Anp32e, Trim72, Ppp1r3c, Clu, Zbtb7a, Mrpl15, Nlgn2, Rmi1, Emc6, Plekhf1, Ldb3, Phldb1, Col4a1, Tspan3, Pabir1, RGD1561181, Med25, Atp5mc2, Napa, Atp6ap2,
Stx17, Gja1, Mrps24, Trim2, Mgp, Urod, Prp2, Npc2, Esam, Dab2ip, Tmcc2, Dlc1, Sod1, Popdc2, Ibsp, Cd48, Marcks, Rhoa, Atp5mc1, Agrn, Tle5, Zeb1, Cdc5l, Glod5, Col6a1,
LOC685548, Fth1, Smad5, Plcd1, Cep85, Ddx27, Col2a1, Kdelr1, Ldhal1, Pdlim1, Ntmt1, Atp5f1a, Tpm2, Irf9, Cdkn1a, Clpx, Otud4, Kcnk3, Dynll1, Irf2bpl, Sorbs2, Nfib, Ccdc80, Perp, LOC100910973,
Coq10a, Mavs, Zfp219, Ppp2ca, Sumo3, Trappc6a, Btbd1, Tyrobp, Selenop, Sln, Rab11fip5, Ece1, Jade1, Gnb1, Pacsin2, Tcp1, Rps15, Fabp4, Ccni, Txn1, Smpd1, Sub1, Dennd5a, Hrg, Col6a3,
Man1c1, Bmal1, Pmp22, Mrpl28, Cxxc5, Araf, Itgb1bp2, Ehd2, Acta1, Coq9, Alas2, Palm2akap2, Rock2, Xpo7, Pnrc1, Camk2g, C1qbp, Lzts2, Cfap20, Maged2, Htra1, Hibadh, Macrod1, Ostf1, Cdv3l1,
Cdc42, Rnasek, Wdr13, Prph, Papss1, Gsta2, Plaa, Snrpel1, Ppp1r18, Ndufb10, Ybx3, Ppif, Lamp2, Mmp15, Apln, Sert1, Vim, Vkorc1, Cggbp1, Pkdcc, Ramp2, Bpgm, Glmp, Tmpo, Mrpl16,
Calm2, Cdk19, Capn15, Anxa2, Mlip, Mgat3, Pmvk, Igfbp3, Rhot1, Pnp, Arhgap21, Use1, Guk1, Kank1, Miga2, Ubl4a, Postn, Sptbn1, Itm2c, Smim7, Osbpl9, Msl2, Mmp2, Sox18, Prr13,
Cdkn2c, Obscn, LOC690109, Igfbp5, Pcdh19, Wbp1l, Gpx3, Akt1, Gapvd1, Pyroxd2, Shmt2, Pts, Cavin3, Sh3bgr, Tpd52l1, Adora3, Sod2, Dapk1, Fhl2, Rack1, Dram2, Hspb6
